Organism: Mus musculus
Source: Enrichr library RNA-Seq Disease Gene and Drug Signatures from GEO
Set type: genes differentially expressed between conditions of a GEO RNA-seq study
Resource: http://www.ncbi.nlm.nih.gov/geo/

Up-regulated or higher (498):
Zfp979, 6820431F20Rik, Acly, Acsl3, Acta2, Actb, Actg1, Actr2, Actr3, Adgrl1, Adgrl2, Adipor1, Ago2, Agpat3, Agrn, Ahcy, Ahsa1, Akr1a1, Amot, Amotl2, Apela, Arfgef1, Arl4c, Atic, Atp1a1,
Atp5f1b, Atrx, AW822252, Axin2, B4galt6, Bbx, Bend4, Bex1, Bex3, Brd4, Bsg, Btg3, Bzw1, Ca4, Cad, Cald1, Calr, Canx, Caprin1, Capza1, Cat, Cbx5, Ccar1, Ccn1, Ccng1,
Cd276, Cdc42, Cdh1, Cdk4, Cdkn1a, Cdv3, Cers2, Cfl1, Cgn, Chchd2, Chd4, Cldn4, Cldn6, Clu, Cnbp, Cnn2, Col1a1, Col5a1, Cripto, Cse1l, Csrp1, Ctdsp1, Ctnnd1, Cul4b, Cxcl12,
Ddb1, Ddx17, Ddx24, Ddx3x, Ddx5, Ddx6, Dek, Dhcr24, Dhx9, Dkc1, Dnm1l, Dnmt3b, Dock11, Dok2, Dsp, Dst, Dusp11, Dusp9, Dut, Dync1h1, Eef1a1, Eef1b2, Eef1d, Eef1g, Eef2,
Eif2s2, Eif3a, Eif3b, Eif3c, Eif3j1, Eif3l, Eif4g1, Eif4g2, Eif4g3, Eif5a, Elovl6, Emb, Eno1, Enpp2, Eomes, Epcam, Epha1, Epha2, Erbb3, Erdr1x, Esd, Esrp1, Etv6, Fasn, Fat1,
Fau, Fdps, Fem1b, Fgf5, Fgf8, Fkbp9, Flna, Flnb, Flnc, Fndc3c1, Foxo4, Fst, Fzd10, Ganab, Gapdh, Gbp2, Gcn1, Gdi2, Gli3, Gm10052, Gm10275, Gm12191, Gm13456, Gm14681, Gm15459,
Gm17131, Rpl35rt, Gm21092, Gm21596, Gm4322, Ppp1ccb, Rps7-ps3, Gm8276, Gm8355, Gm8730, Gm8797, Gnas, Gtf2i, H2ax, H3f3a, Has2, Hdac1, Hdgf, Hdlbp, Hectd1, Helz, Hmga1, Hmgcr, Hmgcs1,
Hmgn1, Hmgn2, Hnrnpa0, Hnrnpa1, Hnrnpa2b1, Hnrnpa3, Hnrnph1, Hnrnpk, Hnrnpm, Hsp90b1, Hspa4, Hspa5, Hspbap1, Hspg2, Huwe1, Idi1, Ifitm3, Igf2bp1, Igf2bp3, Igfbp3, Il17rd, Inppl1, Irf1, Irgm1, Irs2,
Itgb1, Itgb5, Jpt2, Kbtbd2, Kcnk1, Khdrbs1, Khsrp, Kif1a, Kif23, Klhl9, Kmt2d, Kpna2, Kpna6, Kpnb1, Kras, Krt18, Krt8, Lama5, Lamb1, Larp1, Larp7, Lasp1, Ldha, Lefty1, Lefty2,
Lox, Lrrn4, Mapre1, Marcksl1, Mbnl1, Mdk, Mid1, Mid1ip1, Mif, Mlf2, Mme, Morf4l2, Mpdz, Mrfap1, mt-Co1, mt-Nd4, mt-Nd5, mt-Nd6, Mta2, Mtap, Mtch1, Mthfd1, Myadm, Mycl, Myh9,
Myl12a, Myl6, Naca, Nanog, Nap1l1, Ncapd2, Ncor2, Nefl, Nes, Nherf1, Nme2, Noct, Nodal, Notch3, Nr6a1, Nucks1, Olig1, Olig2, P4hb, Pa2g4, Pabpc1, Paics, Pak2, Pcbp2, Pcbp4,
Pcna, Pcsk9, Pdia3, Pdia4, Pdia6, Pdpn, Peg3, Pfn1, Phkg1, Pim1, Pitx2, Plec, Plekhf2, Plk2, Plp2, Plxna1, Plxnb1, Pmepa1, Poldip3, Polr2a, Pom121, Pou5f1, Pphln1, Ppia, Ppp4r4,
Prdx2, Prelid1, Prex2, Prmt1, Prpf19, Prrc2c, Prtg, Psap, Psma7, Ptbp1, Ptges3, Ptk7, Ptma, Ptp4a2, Ptpn11, Ptpn14, Ptprf, Pycr2, Rack1, Rad23b, Ran, Ranbp1, Rbbp7, Rbms1, Rnf17,
Rnps1, Ror2, RP23-296K6, Rpl10, Rpl10a, Rpl11, Rpl13, Rpl13a, Rpl14, Rpl15, Rpl17, Rpl18, Rpl18a, Rpl19, Rpl22, Rpl23, Rpl23a, Rpl24, Rpl26, Rpl27, Rpl27a, Rpl29, Rpl3-ps1, Rpl31, Rpl32,
Rpl34, Rpl35, Rpl35a, Rpl36a, Rpl37a, Rpl37rt, Rpl38, Rpl39, Rpl4, Rpl41, Rpl5, Rpl6, Rpl7, Rpl7a, Rpl8, Rpl9, Rplp0, Rplp2, Rpn1, Rpn2, Rps10, Rps11, Rps12-ps3, Rps13, Rps14,
Rps15, Rps15a, Rps16, Rps17, Rps18, Rps19, Rps2, Rps21, Rps23, Rps24, Rps25, Rps26, Rps27, Rps27a, Rps27l, Rps28, Rps29, Rps3, Rps3a1, Rps4x, Rps5, Rps6, Rps7, Rps8, Rps9,
Rpsa, Rragd, Rrbp1, S100a10, Sash1, Scaf11, Scd2, Sema6a, Serbp1, Serinc3, Serpinh1, Setd7, Sfmbt2, Sfn, Skp1, Slc16a3, Slc1a5, Slc20a1, Slc25a3, Slc35f2, Slc38a4, Slc38a6, Smarca4, Snrpb, Snx5,
Soat1, Son, Sp5, Sparc, Spcs3, Sptan1, Sqle, Srebf2, Srsf1, Ssbp3, Ssrp1, St14, Stox2, Sumo3, Tagln, Tapbp, Tardbp, Tasor2, Tbl1x, T, Tceal9, Tead2, Tenm3, Terf1, Tfrc,
Thbs1, Thrap3, Timp3, Tkt, Tle3, Tln1, Tmed9, Tmem63b, Tmsb10, Tmsb4x, Tnpo1, Tpm1, Tpm3, Tpm4, Tpt1, Tpt1-ps3, Trh, Trim67, Trp53inp1, Tsc22d1, Tuba1a, Tubb5, Tubb6, Txn1, Txnrd1,
Uba1, Uba52, Ube4b, Unc5b, Utp14a, Utp14b, Vcp, Vdac2, Vrtn, Vwa5a, Wasf1, Wfdc2, Wnk1, Wwc2, Xpo5, Yap1, Ybx1, Ywhab, Ywhae, Ywhag, Ywhaz, Zdhhc9, Zfp42, Zmynd8

Down-regulated or lower (497):
Lap3, Dnmt3l, Zfp997, Snrnp200, Kdm5b, Jade1, Set, Sarnp, E2f8, Slc7a7, Egr1, Spen, Cdyl2, Pim3, Pitpnc1, Sf1, Smarcad1, Ivns1abp, Rbpj, Plk1, Rfc5, Aldoa, Slc2a1, Rab31, Myo5a,
Sms, mt-Nd2, Zfp710, Ccnf, Slc38a2, Eif1, Enc1, Gm4366, Aff3, Pnpla8, Med13l, Bgn, Fus, Ppp1r10, Hells, Sfrp1, Tle4, Nxn, Gm14586, Srsf5, Spred1, L1td1, Msh6, Itpr1, Stmn1,
Peg10, Fn1, Ptch1, Klf5, Rbpms, Atp6v1g1, Jarid2, Utf1, Cd59b, Srsf10, Zfp281, Eif4a-ps4, Tcea1, Kat2b, Camsap3, Gsr, Sbno1, Zfp600, Zfp229, Fbxo15, Zfp534, Ccne1, Hmgb1, Shmt1, Enpp3,
Ppp1r2, Anln, Dnajb6, Gm8935, Rrn3, Arhgap19, Gm42669, Spry4, Rrm2, Smarcd1, Cdca2, Ube2d3, Mycn, Azin1, Ero1a, Fnbp1, Rps2-ps6, Naa25, Msi2, Itga6, Crmp1, Mdm4, Arid5b, Nup133, Ckap5,
Cnpy1, Zfp984, Ube2g1, Iars1, Slc68a1, AC152063, Slc27a2, Mrps5, Eed, mt-Nd3, Sik1, Sox2, Trim25, Midn, Nasp, Pcna-ps2, Slc25a36, Foxd3, Armcx1, Klf4, Cdk16, Gars1, Hdac1-ps, Mcm6, Hspd1,
Slc7a5, Mthfd2, Uchl1, Ifitm2, Pgam1, G3bp2, Tpx2, Adam23, Pmaip1, Tns3, Dynlt1b, Hunk, Uhrf1, Zranb1, Trp53i11, Rps6-ps4, Nup88, Bclaf1, Adk, Cebpz, Dnajc21, Rpsa-ps10, Xrcc5, Mcl1, Tet2,
Ect2, Gm45038, Rbpms2, Sinhcaf, Larp4, Zic3, Nusap1, Cacybp, Spry1, Nufip2, Gpa33, F2rl1, Usp28, Cbx7, Xbp1, Ube2c, Slc29a1, Slc39a14, Aurka, Cdc5l, Tex15, Hs6st1, Supt16, Aldh18a1, Ark2c,
Enah, Nucleolin, Pou3f1, Nsd2, Hjurp, Pten, Rbm8a, Akr1b1, Qser1, Rpa1, Cep192, Hnrnpab, Hmga1b, Zfp57, Sae1, Rai14, Mis18bp1, Abcc4, Nopchap1, Cep85, Prkci, Sars1, GM13225, Pias2, Hnrnpul1,
Gadd45a, Usp7, Esrrb, Ctbp2, Smc2, Sp1, Ubb, Ina, Usp1, Mki67, Ftl1, Ezh2, Ubr3, Dpysl2, Atp11b, mt-Co3, Snrnp40, Ldb1, Nr0b1, Ide, Eif4a1, Arid1a, Csrp2, Mest, Ubqln4,
Tet1, Upp1, Uba2, Raver2, Klf9, Odc1, Atxn2l, Aqr, Zfp106, Tdh, Socs3, Frmd5, Srsf6, Tcf15, Nipsnap1, Sgk1, Resf1, Brix1, Srp14, Gldc, Adam19, Anxa11, Mcm4, Ddx21, Klf10,
Gnpda1, Rab1a, Atad1, Csnk2a1, Ubr5, Mtdh, Cbx1, Ezr, Spast, Ssr2, Bnip3, Vps35, Map1b, Capza1-ps1, Enox1, Ddx10, Acp6, Senp3, Dstn, Lama1, Ywhaq, Ncor1, Mkrn1, Adh5, Spred2,
Myo10, Phf20, Cbfa2t2, Cds2, Lima1, Arhgef2, Gm29216, Tuba1b, Pim2, Glud1, Eif3j2, Myrf, Mga, Adarb2, Lsm14b, Zic5, Pkm, Zmiz2, Bub1b, Insig1, Dock6, Gm7334, Scpep1, Sall4, Iqgap1,
Cemip2, Gm28438, Syk, Kif11, Ctsl, Gm10182, Stmn2, Ak2, Brwd1, Ttc39b, Fth1, Cltc, Dlc1, Uri1, Rpl30, Tpd52, Hook1, Rex2, Nbr1, Basp1, Lifr, Cenpf, Afdn, Hmgb2, Setx,
Spry2, Fubp1, Hnrnpl, Glul, Trp53bp1, Hnrnpu, Odf2, Prps1, Ldlrad3, Etv5, Eif4ebp1, Txnip, Zic2, Slc3a2, Zfp988, Sfr1, Cdt1, Srf, Asxl1, Rarg, Ltbp4, Dnmt3a, Uaca, Mt2, Ybx3,
Ctps1, Spp1, Lyz2, Stip1, Rpl3, Tuba4a, Incenp, Pml, St13, Helb, Ccnb1, Cobl, Glo1, Gnai2, Matr3, Pdhb, Nolc1, Ppp4r1, Foxp1, Rpl15-ps3, Usp9x, Tpi1, Cenpe, Cenpa, Bzw2,
Jam2, Plekha1, Ube2s, Mtf2, Gm42927, Urb2, Kpna3, Sirt1, Nudc, Morc3, Macf1, Grik3, Uck2, Slc30a1, Klhdc4, Kif20a, Lmtk2, Zfp992, Cers4, Arcn1, Cmah, Srm, Bltp2, Prc1, Ubc,
Klf2, Gm28439, Rps3a3, Eno1b, Gfpt2, Akap12, Rab11fip4, Asah1, Eif5b, Ahcyl, RP23-179K7, Gm15387, Zfp740, Fxr2, Fgf4, Cdk17, Rbbp4, Prrc2b, Anapc5, Gbx2, Tnks, Glod4, Sox12, Skil, Hspa9,
Parp1, Myef2, Dbf4, Dusp6, Urb1, Trim28, Sos2, Hmmr, Tfdp2, Agtrap, Chchd10, Trap1a, mt-Co2, Rif1, Zfp981, Hsp90aa1, Col6a1, Etf1, mt-Cytb, Yars1, Csrnp1, Pdk1, Mybl2, Phlda2, Kcnj3,
mt-Nd1, Dmd, Tfdp1, Kat6b, Rnps1-ps, Bex4, Vps26a, Myl12b, mt-Atp6, Picalm, Rps2-ps10, Rcor2, Ncoa3, Ifitm1, Ash2l, Sall1, Fzd5, Atp1a3, Wdtc1, Mt1, Calm3, Pfkp, U2surp, Ilf3, Zfp985,
Pdzd4, Chd9, Fxr1, Nup188, Erf, Gab1, Mta3, GM21962, Kpna2rt, Rps3a2, Zfp980, Msh2, Ccnb2, Phc1, Pgk1, Rad21, Zfp978, Fblim1, Hspa8, Trip12, Igf2bp2, Knl1

Gene set: Ctcfl Transgenic GSE72178
Study: GSE72178
